Organism: Homo sapiens
Source: Harmonizome dataset Tahoe Therapeutics Tahoe 100M Perturbation Atlas
Set type: drug perturbation
Association: gene-drug perturbation associations by differential expression of gene following drug perturbation
Measurement: gene expression by RNA-seq

Increased expression (100):
VGF, PDE10A, TENM1, SMOC1, CENPF, PITPNM2, TOP2A, MKI67, SINHCAF, NAMPT, ATP5F1B, NUCKS1, SLC7A2, HP1BP3, IGF2, G2E3, CHST11, NR4A1, GRAMD4, FTL, PTMA, ASPM, RPL23, FAT1, GPCPD1,
MIS18BP1, ATAD2, RTN4, MPRIP, SASH1, HNRNPA2B1, CALCA, DIAPH3, CEP70, EZH2, TUBB, IGF1R, RSRC1, ANKRD11, IRF2BPL, PRC1, HNRNPDL, PCCA, SEZ6L2, PDS5B, CENPE, KDM3A, CLASP2, RACGAP1, RPS10,
DLGAP5, TXNIP, KIF4A, MYEF2, TTK, DTL, TPT1, MDM2, PER1, RPS15, DNAH5, VAV2, CDH12, KIF1A, DPYSL3, CDCA8, RPL26, ARHGAP11A, BHLHE40, PTP4A1, CKAP5, HDGF, MDK, LMNA, GAS2L3,
XPO1, GSTP1, LENG8, STMN1, TMSB10, AFF1, CKAP2L, INTS1, SESN3, ROBO1, NUF2, RNF145, PIP4K2A, TPX2, KIF23, RPLP2, RPL19, TUBB4B, RPS25, KNL1, SFPQ, H1-0, KIF2C, EEF2, ZC3H7A

Decreased expression (100):
NALF1, GPC6, NRG1, SGIP1, STC1, ADARB2, IGFBP5, SMYD3, GBE1, HSP90B1, NDRG1, RORA, MAP1B, IGFBP2, MCL1, CAMK1D, KCNB2, TSHZ2, SNTG1, MCTP1, NBEA, RIMS2, SCG2, ESRRG, EYA2,
DTNA, ERRFI1, CHGB, NKAIN2, ACTG1, PTCHD4, P4HB, ZBTB20, EFNA5, KTN1, ASPH, GRB10, STXBP5, FAM13A, ENO1, ST18, GPC5, PITPNC1, TMSB4X, EPHA6, SDK1, MDGA2, CACNA1D, ARFGEF3, GRIK1,
GMDS, LINGO2, MYCBP2, DOCK5, KIF26B, NCKAP5, KCNMB3, SETX, SNAP25, EGR1, EGLN3, DENND4A, PLOD2, NELL1, CPE, CDK13, CACNA1A, RABGEF1, MT2A, PHLDA1, KLHL29, CANX, EIF4G3, TOX, GOLGB1,
KCND2, HSP90AB1, PCSK1, PDIA3, ZMAT4, STAT1, NAV2, ZFHX3, ZCCHC7, EXT1, TRIP12, INHBA, LRFN2, BNIP3L, LSAMP, PDIA6, ASIC2, TPD52, RIT2, AUTS2, CNTNAP2, FN1, TUSC3, ZNF804A, ASCC3

Set: Bisoprolol (hemifumarate)_SHP-77
Bisoprolol (hemifumarate) perturbation in SHP-77 cell line (Tahoe Therapeutics)
